Organism: Homo sapiens
Source: Enrichr library HDSigDB Human 2021
Set type: gene signatures collected for Huntington's disease research
Resource: https://www.hdinhd.org/

Genes (69):
ACAD8 ACADS ACY3 AKAP7 ANO10 APIP ARHGEF19 ATPAF2 BBLN CENPA CHPT1 COG6 CRYBA4 CYCS DBT DPY30 DTNA ECHDC3 ENTPD4 FAHD2A FAHD2B FAM234A FBXL22 FOXRED1 FPGT-TNNI3K
GCHFR GUK1 GZMM H2BC13 H2BC5 HCN2 HJV IGSF1 KCNIP2 KMT5A LDHD LTO1 MREG MRPL18 MRPL4 NAPRT NUTF2 OPLAH PABPC4 PFKL PGAP2 PGM5 POLR2J POLR2J2 POLR2J3
PRDX5 RAB11FIP3 RAB5A RNF5 ROM1 RSL24D1 SCN4B SCUBE2 SLC25A26 SPRYD4 SPRYD7 SRL TARS3 TBC1D10C THA1P TMEM141 TNNI3K TNNT1 ULK2

Gene set: Up-regulated Genes In The Heart Of Dox Treated FRDAkd Mice After 8 Wk Rescue Vs Not Rescued Mice GSE98790
Study: GSE98790
